tolazoline-1500
Homo sapiens, Harmonizome dataset CMAP Signatures of Differentially Expressed Genes for Small Molecules

Set type: small molecule perturbation
Association: gene-small molecule associations by differential expression of gene following small molecule perturbation
Measurement: gene expression by microarray

Increased expression (99):
ADGRF5, GABRA2, SPART, EPHX2, MOCS1, C8ORF60, TRIM2, PSG4, AMT, EZR, POFUT1, TAOK2, SWAP70, LMAN1, GPRASP1, FRMPD1, DSC2, MAP2K5, LYST, MYB, TUBA3C, MED25, SYNDIG1, NECTIN3, TLE2,
AK1, FLJ42627, KRIT1, MFAP3L, SIT1, TLR5, GADD45G, ADCY1, PLA2R1, HLA-DPA1, UROD, EHMT2, BRCA2, TAL1, ZNF484, PATZ1, FASLG, KLRG1, FLI1, PSD3, SAFB, PPP4R3A, ZFP64, DRC8, CRYBG2,
NPPA, KCNG1, ALPK1, PKNOX2, NMT2, LILRB3, H2AC16, ZNF76, CFAP410, RBFA, MED18, CFLAR, ZDHHC17, ITPR1, TMEM80, STEEP1, SLC12A8, ATG3, NYNRIN, ZNF701, SLC6A20, SIRT5, CYP3A4, EDNRA, GK3,
DEAF1, MSI1, KCNAB1, MAPK8IP3, SLC49A3, SH2B1, CA9, GPLD1, N4BP2L1, BAIAP3, MTMR2, PTN, CFAP44, CUL7, DMRT1, BACH1, NFATC1, EGR1, KCNMA1, PLIN2, HDGFL3, RPL35A, PLEKHF1, GPR176

Decreased expression (99):
ADPRM, ADTRP, ARHGEF26, ARID3A, ARRB1, B4GALT2, C19orf73, C1orf105, CCDC25, CCDC9, CDC42EP1, CINP, CLCN6, CNGB3, CNNM4, CRELD1, CST6, CTDP1, DDX6, DEF6, DGAT1, DUSP2, EPHA2, EPN2, ERN1,
FBXW7, FGD1, FUZ, GAREM1, GNAI2, GPR87, GPX2, GRTP1, H2BC7, HSPA1L, IDI2-AS1, IFI35, IL22, INCENP, IRF2, KLHL25, LCP1, LIG4, LIN7B, LINC00339, LMBR1L, LRP5, MACROH2A2, MFAP2, MFSD11,
MOCS3, MYH9, NKX3-2, OLFML2A, PATJ, PCDHA6, PCDHA9, PLEKHA6, PLEKHO2, PLXNA3, PMP22, PRRG2, QSER1, RBL1, RNF126P1, RNF2, RNF39, RSPH14, RSRC1, SERPINA5, SIL1, SLC12A5, SLC29A3, SLC2A6, SLIT2,
SNHG3, SNIP1, SNX15, SP1, SPAG4, SULT2B1, SYNE2, TESK2, TM7SF3, TMA16, TNS3, TRABD, UBQLN4, UNC119, VAX2, VPS9D1, WDR25, WFDC2, ZBTB48, ZNF33B, ZNF34, ZNF423, ZNF665, ZNF8
